BRD-K78637815_LY 320135_VCAP_24.0_h_10.0_um
Homo sapiens, Harmonizome dataset LINCS L1000 CMAP Signatures of Differentially Expressed Genes for Small Molecules

Set type: small molecule perturbation
Association: gene-small molecule associations by differential expression of gene following small molecule perturbation
Measurement: gene expression by L1000 assay

Increased expression (14):
- TPBG (trophoblast glycoprotein)
- DLK1 (delta like non-canonical Notch ligand 1)
- CD24 (CD24 molecule)
- CORO1A (coronin 1A)
- ARG1 (arginase 1)
- FBN2 (fibrillin 2)
- SNX7 (sorting nexin 7)
- IL1B (interleukin 1 beta)
- C3AR1 (complement C3a receptor 1)
- KRT23 (keratin 23)
- PEG3 (paternally expressed 3)
- RBP1 (retinol binding protein 1)
- SORL1 (sortilin related receptor 1)
- 1060P11.3

Decreased expression (5):
ATF3, GPRC5A, H1-2, PSMB8, RCAN1
